Organism: Homo sapiens
Source: Harmonizome dataset LINCS L1000 CMAP Signatures of Differentially Expressed Genes for Small Molecules
Set type: small molecule perturbation
Association: gene-small molecule associations by differential expression of gene following small molecule perturbation
Measurement: gene expression by L1000 assay

Increased expression (11):
- SNCA (synuclein alpha)
- CCL4 (C-C motif chemokine ligand 4)
- CD14 (CD14 molecule)
- GSTA4 (glutathione S-transferase alpha 4)
- GSAP (gamma-secretase activating protein)
- 1060P11.3
- ITGAM (integrin subunit alpha M)
- LAPTM4B (lysosomal protein transmembrane 4 beta)
- COLEC12 (collectin subfamily member 12)
- ELP1 (elongator acetyltransferase complex subunit 1)
- LGALS8 (galectin 8)

Decreased expression (28):
- AREG (amphiregulin)
- RAP2A (RAP2A, member of RAS oncogene family)
- COL14A1 (collagen type XIV alpha 1 chain)
- YWHAZ (tyrosine 3-monooxygenase/tryptophan 5-monooxygenase activation protein zeta)
- WDTC1 (WD and tetratricopeptide repeats 1)
- IGF1R (insulin like growth factor 1 receptor)
- SQLE (squalene epoxidase)
- TFPI2 (tissue factor pathway inhibitor 2)
- LMO3 (LIM domain only 3)
- PLPBP (pyridoxal phosphate binding protein)
- MT1X (metallothionein 1X)
- DKK3 (dickkopf Wnt signaling pathway inhibitor 3)
- H4C3 (H4 clustered histone 3)
- RIDA (reactive intermediate imine deaminase A)
- SFRP1 (secreted frizzled related protein 1)
- PPP1R16B (protein phosphatase 1 regulatory subunit 16B)
- MTDH (metadherin)
- MT1G (metallothionein 1G)
- DARS1 (aspartyl-tRNA synthetase 1)
- APOLD1 (apolipoprotein L domain containing 1)
- CCND2 (cyclin D2)
- DPYSL3 (dihydropyrimidinase like 3)
- GGH (gamma-glutamyl hydrolase)
- MME (membrane metalloendopeptidase)
- ASCL1 (achaete-scute family bHLH transcription factor 1)
- LARP1 (La ribonucleoprotein 1, translational regulator)
- PLCB4 (phospholipase C beta 4)
- ETS1 (ETS proto-oncogene 1, transcription factor)

Gene set: BRD-K21786893_-666_A375_6.0_h_10.0_um
